Organism: Homo sapiens
Source: Enrichr library L1000 Kinase and GPCR Perturbations
Set type: genes differentially expressed after knockdown, knockout, mutation or overexpression of the named gene
Resource: https://clue.io/

Up-regulated or higher (300):
ABCB11, ABCC9, ACAD10, ACSL6, ADORA1, AGRP, ANKLE2, AP4E1, ARHGAP1, ARHGAP11A, ARHGAP6, ASPHD1, ATP4B, B3GALT5, BAIAP2L2, BCO1, BEST1, BIN3-IT1, BMP3, BRD4, BRSK2, BTBD18, BTF3, C5AR2, CABP5,
CALCR, CAPN10, CBLIF, CCDC15, CCDC87, CD2BP2, CDADC1, CDH9, CEP41, CFAP410, CIITA, CLEC4E, CLOCK, CLUHP3, CNOT4, CNR2, CORT, CPN2, CSN2, CSN3, CTIF, CYLC1, CYP2A7P1, DCP1A, DELEC1,
DENND5B, DGCR5, DIS3, DMC1, DNAJC11, DNAJC28, DOCK5, DPF3, DPP8, E2F1, EBLN2, ELAC1, EPS15L1, ERBB3, ESR2, EXO5, EXTL1, EZH1, F2RL3, FAABTP, FAM106A, FAM13C, FAXDC2, FBXO38, FER1L4,
FKRP, FLJ11292, FLJ13224, FLJ20712, GAPDH, GCM1, GCN1, GFOD3P, GJA3, GJA5, GJA9, GJB4, GNAZ, GOSR2, GP6, GPLD1, GPR6, GPR75, GPR85, GREB1, GRIA3, GRIK2, GRIP2, GRM7, GSN-AS1,
GUCY1A2, H2BC17, H4C6, H6PD, HFE, HS3ST3B1, HTT, IFNA2, IFT122, IFT38, IKZF1, IL17A, IL21, IL22, IL4, IMPG2, IP6K1, JRK, KCNJ14, KCNK13, KDM4A, KIF24, KIF25, KLHL18, KLHL22,
KLHL35, KRT36, KRT38, KRTAP1-3, LARGE1, LETM1, LINC01587, LINC01963, LMF2, LOC100093698, LOC100130741, LOC100507164, LPAL2, LRRC37BP1, MAP3K11, MAS1, MAST2, MCM3AP, MFAP3L, MGC2889, MLLT1, MPIG6B, MPL, MRTFA, MSTN,
MTF1, MTMR8, MYCNOS, MYNN, NAG18, NAT8B, NCR1, NEURL1, NEUROG3, NF2, NOL10, NOX3, NPAT, NPHS2, NPR2, NPY2R, NR2E1, NSUN7, OPRM1, OR12D2, OR3A2, OR7A5, OTOR, PACC1, PAFAH2,
PCDHA2, PCDHGB6, PDC, PDE12, PDPK1, PDPR, PF4V1, PHF14, PHF20L1, POLQ, PPARA, PPBPP2, PPIA, PPIAL4A, PPIEL, PPP4R4, PREX2, PRKD1, PRKN, PRO2964, PRR14, PSG1, PSG11, PSG4, RAB40AL,
RAB9BP1, RAD54L2, RARB, RBBP6, RGS12, RGS7, RNASEH2B, RNF40, RPL19, RPL23A, RPL27, RPL37, RPL39, RPL41, RPL7, RPL7A, RPS14, RPS18, RPS23, RPS24, RPS27, RPS28, RPS3A, RPS4X, RPSA,
RRN3P1, RS1, RUNX1, SARDH, SCN10A, SEMA4G, SFSWAP, SH2B1, SH2D3C, SIGLEC6, SIK2, SIX6, SLC25A17, SLC25A30, SMIM2, SNRNP35, SP2, SPICE1, SPN, SYN3, SYNGR4, SYT13, SZT2, TAAR3P, TAAR5,
TAOK2, TBC1D10B, TBXA2R, TCF25, TDG, TESPA1, TEX41, TFIP11, THAP1, THPO, THRA, TMEM120B, TMEM186, TMEM94, TNPO2, TPT1, TRMT44, TRPC5, TRPM3, TTC21B, TTC22, TTTY2, TUBA1B, TUBB1, UGT2B15,
ULK4, URB1, USP27X, USP7, WASF3, WRNIP1, XYLB, ZBP1, ZC3HAV1, ZFY, ZIC4, ZNF132, ZNF236, ZNF263, ZNF287, ZNF324, ZNF362, ZNF407, ZNF460, ZNF749, ZNF764, ZNF771, ZP2, ZSCAN32, ZSCAN5A

Down-regulated or lower (299):
CLCN1, FCN2, NPHP4, MKS1, CLTA, DTX2P1-UPK3BP1-PMS2P11, HSF2BP, AZGP1P1, DNMT3L, PLEKHG6, TAF1B, SAFB, FSTL4, INPP5K, YIF1B, HEXA-AS1, MTMR10, PTENP1, SOX1, NFYA, GPR32, CASP2, CCDC57, CHRNB2, FCGR1A,
AGPAT2, INS, DDR1-DT, DGCR6L, IL11, NSDHL, TEDAR, FGF23, VRK2, DOCK9, KRT8, FOXC2, HMX1, CHRNE, CTDP1, TRIP6, ZNF79, TAF6, JMJD7, MAP2K7, COLEC10, TRAF2, S100A5, NCAPH2, PEX13,
CRCP, PATZ1, ARID3B, CCNO, HOXB3, ADAMTS13, INPP4A, TNFRSF4, ST8SIA2, GTF2F2, ZBTB14, TEX13A, PDCL, CHRM2, SOCS1, NRG1, EDN2, CNGB3, CD44, LIM2, ALKBH4, FKBP1A, PCDHGC3, LRP5L, SLC25A40,
LGALS13, ELK4, ZNF219, PPARD, KCNJ9, KCNAB3, NFKB2, ANXA2P3, PCDHB12, KDM4D, KPNA4, FGF16, AP4M1, BAIAP3, WDR55, OCLM, TLK1, APOL5, EIF4H, HCRT, NRBP1, TLX1, TMCO1, CCNB2, CNOT9,
BCAP29, ZNF335, KCNJ5, DSTNP2, EEF1AKMT2, C3orf36, ALPG, XPO4, TP53TG1, RASAL2, BTRC, KSR1, CDH15, MAP3K10, CRYBB2, RUNX2, GLUD2, HOXA6, CDH20, SPINT3, GDNF, HYMAI, PHF7, ARPC1A, PUF60,
CLEC4M, GFER, GOLGA2P5, GJA8, PIK3R2, PAK4, COLQ, SH3BP1, OBSCN, S1PR2, IGLV6-57, PSORS1C1, HOXA4, STRN3, HDAC3, RNF8, GUCA1B, NR6A1, SC5D, UBE3C, PAPOLA, SLC26A1, STXBP6, HCN2, INSL6,
LOC80054, TUB, SMYD5, KANK3, KTN1, FRAS1, PDE3A, KLF8, GRIA4, TMEM63A, CTRL, EWSR1, GDPD2, SPATA31C2, MLLT10, EIF2B4, ACTN3, PPP1R2C, EXD3, ARMC7, GABRQ, P2RY6, ACVR1B, CRYBA4, PPP1CB,
HOXA2, ELAC2, CDX4, CACNA1I, GRTP1, CNGB1, CCDC134, COQ6, MIR600HG, KIAA0509, PTCD1, ZCCHC14, CACNG5, EPHB4, GNRH2, COL19A1, GRIK4, RORB, EPB41L4B, BFSP2, TNP1, LOC79999, DLGAP1, PKD2L1, TUBBP5,
KXD1, GLP2R, CRHR1, RAB3D, RDH8, POLR1E, KCNA6, GJC2, EDDM3B, TNK2, STAM2, KRTAP5-9, GIPR, RHO, OSM, TIMCC, SOAT2, RGS6, ZFR2, PROP1, CHRNA4, INSRR, CREBL2, RGSL1, EDAR,
CREB3, CRISP1, EPO, CEMP1, AIRE, IKZF4, MAP3K9, SSTR1, MBL1P, PRRG2, UTF1, RNF2, ZKSCAN5, SLC22A17, PAX1, SLC8A1, DTNB, AGFG2, TRADD, PITX3, MAPRE3, PSMD5, RRAGB, FOXN1, DAZAP1,
LOC646934, TET3, ANXA2, SOCS3, TRBC2, TMSB10, PRLH, HOXB5, CHRND, ACTR5, SHPK, SPRY4, ATXN7L1, PRR34, NECTIN1, ADRA1D, MRPS12, G3BP1, PLAAT2, HOXB6, TTC39A, HAND2, CACNG1, TAS2R16, PRDM5,
GLP1R, DRD4, PTGER1, BRF1, ANKRD26, CDON, ADH5, FNDC8, DNAAF8, OPRL1, RAB30, DEFB126, MIP, USP39, SNTG2, PARD6B, TAFAZZIN, PLD2, PHF2, CNNM2, NYX, UCP3, ARR3, LIG3

Set: CSNK2A1 knockdown 96h A549
